Gene set: CPC012 NPC 24H-bas 02859604-10.0
Species: Homo sapiens
Database: Enrichr library LINCS L1000 Chem Pert
Set type: genes differentially expressed after treatment with a drug or compound
Resource: https://clue.io/

Up-regulated or higher (49):
ABCE1, ABLIM1, ACHE, ADAMTS6, ARHGAP35, ARID1A, ARID3B, ASMT, ATXN7L1, BBX, BTBD7, CALM1, CD55, CD6, CD86, CHI3L1, CLEC11A, COL10A1, COL6A1, COMT, COPZ2, DDX49, DHDDS, DHRS7, DUSP1,
ELF1, FAS, FGA, HCG4B, HIRA, HNF4A, IGFBP1, LPAR2, NUDT7, PEA15, POLR1HASP, WASHC5, ZNF783, ZNF787, ZNF79, ZNF839, ZNHIT2, ZNHIT3, ZNHIT6, ZPBP, ZSCAN12, ZSCAN16, ZYX, ZZEF1

Down-regulated or lower (58):
- DNMT3A (DNA methyltransferase 3 alpha)
- PHKA1 (phosphorylase kinase regulatory subunit alpha 1)
- PRR5 (proline rich 5)
- CTSE (cathepsin E)
- MPZL1 (myelin protein zero like 1)
- AMHR2 (anti-Mullerian hormone receptor type 2)
- TM4SF1 (transmembrane 4 L six family member 1)
- KLHDC8A (kelch domain containing 8A)
- ASMTL (acetylserotonin O-methyltransferase like)
- KRIT1 (KRIT1 ankyrin repeat containing)
- HUS1 (HUS1 checkpoint clamp component)
- IL16 (interleukin 16)
- DEPDC1 (DEP domain containing 1)
- AHCYL2 (adenosylhomocysteinase like 2)
- KCNMA1 (potassium calcium-activated channel subfamily M alpha 1)
- ODR4 (odr-4 GPCR localization factor homolog)
- ALG12 (ALG12 alpha-1,6-mannosyltransferase)
- NCR3 (natural cytotoxicity triggering receptor 3)
- SRCAP (Snf2 related CREBBP activator protein)
- H2BC8 (H2B clustered histone 8)
- TMCO1 (transmembrane and coiled-coil domains 1)
- MSX1 (msh homeobox 1)
- NUDT21 (nudix hydrolase 21)
- ASAP2 (ArfGAP with SH3 domain, ankyrin repeat and PH domain 2)
- EI24 (EI24 autophagy associated transmembrane protein)
- PTPN21 (protein tyrosine phosphatase non-receptor type 21)
- FGFR4 (fibroblast growth factor receptor 4)
- MLEC (malectin)
- MAP2K2 (mitogen-activated protein kinase kinase 2)
- KCNK5 (potassium two pore domain channel subfamily K member 5)
- ARHGEF10 (Rho guanine nucleotide exchange factor 10)
- NR0B2 (nuclear receptor subfamily 0 group B member 2)
- ATP2B3 (ATPase plasma membrane Ca2+ transporting 3)
- ZKSCAN5 (zinc finger with KRAB and SCAN domains 5)
- NR0B1 (nuclear receptor subfamily 0 group B member 1)
- AP1S1 (adaptor related protein complex 1 subunit sigma 1)
- ADRA1A (adrenoceptor alpha 1A)
- HEMK1 (HemK methyltransferase 1, mitochondrial release factors N(5)-glutamine)
- ZNF443 (zinc finger protein 443)
- LILRB3 (leukocyte immunoglobulin like receptor B3)
- PGM5 (phosphoglucomutase 5)
- ALDH7A1 (aldehyde dehydrogenase 7 family member A1)
- FERMT2 (FERM domain containing kindlin 2)
- CCL17 (C-C motif chemokine ligand 17)
- PSG1 (pregnancy specific beta-1-glycoprotein 1)
- NPY (neuropeptide Y)
- FXYD7 (FXYD domain containing ion transport regulator 7)
- SNX7 (sorting nexin 7)
- NPRL3 (NPR3 like, GATOR1 complex subunit)
- KLF9 (KLF transcription factor 9)
- ABR (ABR activator of RhoGEF and GTPase)
- NRIP1 (nuclear receptor interacting protein 1)
- CCND2 (cyclin D2)
- NSUN6 (NOP2/Sun RNA methyltransferase 6)
- ASIC2 (acid sensing ion channel subunit 2)
- PTPRC (protein tyrosine phosphatase receptor type C)
- PRNP (prion protein (Kanno blood group))
- ZNF329 (zinc finger protein 329)
